Organism: Homo sapiens
Source: Harmonizome dataset NIBR DRUG-seq U2OS MoA Box Gene Expression Profiles
Set type: drug perturbation
Association: gene-drug perturbation associations by differential expression of gene following drug perturbation
Measurement: gene expression by RNA-seq

Increased expression (72):
- RPS14 (ribosomal protein S14)
- RPL18A (ribosomal protein L18a)
- RPL37A (ribosomal protein L37a)
- UBC (ubiquitin C)
- BUD31 (BUD31 spliceosome associated protein)
- FAU (FAU ubiquitin like and ribosomal protein S30 fusion)
- RPLP1 (ribosomal protein lateral stalk subunit P1)
- RPLP2 (ribosomal protein lateral stalk subunit P2)
- GSTP1 (glutathione S-transferase pi 1)
- MYL12B (myosin light chain 12B)
- RPS15 (ribosomal protein S15)
- ROMO1 (reactive oxygen species modulator 1)
- PSMB6 (proteasome 20S subunit beta 6)
- RPL38 (ribosomal protein L38)
- RPS27 (ribosomal protein S27)
- ATOX1 (antioxidant 1 copper chaperone)
- FTL (ferritin light chain)
- S100A2 (S100 calcium binding protein A2)
- BLVRB (biliverdin reductase B)
- MT1E (metallothionein 1E)
- RPL35A (ribosomal protein L35a)
- COX8A (cytochrome c oxidase subunit 8A)
- RPS29 (ribosomal protein S29)
- CCT7 (chaperonin containing TCP1 subunit 7)
- S100A6 (S100 calcium binding protein A6)
- PRDX5 (peroxiredoxin 5)
- NDUFA9 (NADH:ubiquinone oxidoreductase subunit A9)
- NDUFB10 (NADH:ubiquinone oxidoreductase subunit B10)
- RPS3 (ribosomal protein S3)
- C19orf33 (chromosome 19 open reading frame 33)
- MLF2 (myeloid leukemia factor 2)
- HSPA8 (heat shock protein family A (Hsp70) member 8)
- PSMB3 (proteasome 20S subunit beta 3)
- NME1 (NME/NM23 nucleoside diphosphate kinase 1)
- RPL41 (ribosomal protein L41)
- SNRPD2 (small nuclear ribonucleoprotein D2 polypeptide)
- UBA52 (ubiquitin A-52 residue ribosomal protein fusion product 1)
- RPL31 (ribosomal protein L31)
- MRPL52 (mitochondrial ribosomal protein L52)
- COX6B1 (cytochrome c oxidase subunit 6B1)
- UQCR10 (ubiquinol-cytochrome c reductase, complex III subunit X)
- RBM38 (RNA binding motif protein 38)
- ATP5MF (ATP synthase membrane subunit f)
- MZT2B (mitotic spindle organizing protein 2B)
- NDUFA11 (NADH:ubiquinone oxidoreductase subunit A11)
- TIMM13 (translocase of inner mitochondrial membrane 13)
- PYCR1 (pyrroline-5-carboxylate reductase 1)
- MYDGF (myeloid derived growth factor)
- MRPL36 (mitochondrial ribosomal protein L36)
- DTYMK (deoxythymidylate kinase)
- TRIM16 (tripartite motif containing 16)
- TMBIM6 (transmembrane BAX inhibitor motif containing 6)
- NHP2 (NHP2 ribonucleoprotein)
- DNPH1 (2'-deoxynucleoside 5'-phosphate N-hydrolase 1)
- TMEM258 (transmembrane protein 258)
- ANXA2 (annexin A2)
- UQCR11 (ubiquinol-cytochrome c reductase, complex III subunit XI)
- SNRPB (small nuclear ribonucleoprotein polypeptides B and B1)
- RPS21 (ribosomal protein S21)
- POLR2L (RNA polymerase II, I and III subunit L)
- NDUFC1 (NADH:ubiquinone oxidoreductase subunit C1)
- CCDC121 (coiled-coil domain containing 121)
- ALPL (alkaline phosphatase, biomineralization associated)
- CCNB1 (cyclin B1)
- PRMT1 (protein arginine methyltransferase 1)
- RPL28 (ribosomal protein L28)
- SSR4 (signal sequence receptor subunit 4)
- CHURC1-FNTB (CHURC1-FNTB readthrough)
- RPS5 (ribosomal protein S5)
- POLR2F (RNA polymerase II, I and III subunit F)
- NDUFB4 (NADH:ubiquinone oxidoreductase subunit B4)
- YIF1B (Yip1 interacting factor homolog B, membrane trafficking protein)

Decreased expression (15):
PKM, RRM2, POTEF, PMEPA1, YBX3, DNMT1, MYL6, MCM3, SLC30A3, SFTPA2, PPM1G, ACTN1, ZSCAN29, CCN2, WDR54

Gene set: AC-22-PZ30_10uM
Dose=10uM, Eed226, PRC2/EED targeting EED (Novartis, 123132228)
Link: https://pubchem.ncbi.nlm.nih.gov/compound/123132228
